Organism: Mus musculus
Source: Enrichr library Gene Perturbations from GEO
Set type: genes differentially expressed after knockdown, knockout, mutation or overexpression of the named gene
Resource: http://www.ncbi.nlm.nih.gov/geo/

Up-regulated or higher (418):
1700001L05Rik, 1810010H24Rik, 4930466F19Rik, 4930578G10Rik, 9530009G21Rik, A2m, Abca8b, Abhd18, Actg2, Actn2, Adam19, Adamts12, Adamts6, Adamts9, Adgrl4, Adm, Adss1, AF529169, Ahnak, Airn, Aldh1l2, Aldh6a1, Aldoc, Alpk3, Alx4,
Amph, Angpt2, Ankrd37, Anpep, Antxr1, Anxa2, Aplp1, Apobec2, Aqp7, Arhgap29, Arhgap6, Arhgef25, Armcx1, Armh4, Arrdc3, Asb12, Bnc1, Atp1a2, Atp1b2, Atp2b4, AU018091, AW551984, B130016D09Rik, Bbs2, BC028528,
Bgn, Bhlhe40, Bhlhe41, Bmp2, Bmp4, Bnip3, Ca12, Cacna1h, Cacna2d1, Calcoco1, Capg, Capn6, Cav1, Ccdc80, Ccn4, Ccng2, Cd44, Cdkn1c, Cdx2, Cdx4, Cers4, Chac1, Ciart, Clcn3, Clxn,
Col12a1, Col1a1, Col1a2, Copz2, Coro2a, Cox4i2, Coxfa4l2, Cpa6, Cpne5, Cpq, Cpt1b, Crebrf, Cripto, Ctla2a, Cts7, Ctso, Cyp11a1, Cyp26c1, Cyp2s1, Daam2, Ddit4, Des, Dgkk, Dkk1, Dlg4,
Dubr, Dusp10, E330027M22Rik, Ebf1, Ecscr, Edil3, Eef2k, Efna1, Egfr, Egln1, Egln3, Egr1, Egr2, Emp2, Emp3, En2, Eno2, Epas1, Epm2a, Erbb4, Ero1a, Erv3, Esyt1, F830001A07Rik, Fabp3,
Fam114a1, Fam162a, Fbxl20, Fgf11, Flnc, Flt1, Foxo3, Frem1, Frem2, Frzb, Fxyd1, Gabre, Garnl3, Gata3, Gdap10, Gem, Gm21953, Gm2a, Gm3892, Gm3893, Gm5617, Gnao1, Gpr15lg, Gpr50, Grina,
Gucy1a1, Gucy1b1, Hacl1, Hand1, Hand2, Hbb-b1, Hbb-bt, Hdac8, Hey2, Hif3a, Hivep2, Hk1, Hk2, Hoxa10, Hoxa11, Hoxa13, Hoxa6, Hoxa9, Hoxaas2, Hoxc10, Hoxc6, Hoxc8, Hoxc9, Hoxd1, Hoxd10,
Hoxd8, Hoxd9, Hsd3b6, Htra1, Ier3, Igdcc4, Igf2r, Igfbp2, Igfbp3, Igsf11, Igsf3, Irgm1, Itga1, Itm2a, Itpr2, Jph1, Kbtbd11, Kcne3, Kcnj2, Kcnj5, Kdm3a, Kdm7a, Khnyn, Kif1a, Kif26b,
Kit, Klf12, Klf6, Klhl24, Klhl3, Krt19, Lama4, Ldb2, Lgals3bp, Lgi1, Lox, Lrrc10, Lrrc17, Ltbp1, Lum, Lypd6, Lyz2, Maff, Maged2, Malat1, Man1a, Map3k1, Mettl27, Mgarp, Mir10b,
Mir130a, Mir145a, Mir186, Mir196a-1, Mir196b, Mir380, Mmp9, Mpp2, Mrc1, Msx2, Mt1, Muc2, Myadm, Myh7, Myl2, Myl3, Myo1e, Nab2, Nabp1, Ndrg1, Ndrg2, Ndst3, Ndufv3, Nexn, Nfatc4,
Nid1, Npbwr1, Npr2, Nrbp2, Nrn1, Numbl, Nup62cl, Ogdhl, Otx2, P4ha1, P4ha2, P4ha3, Pam, Papss2, Pax5, Pcdh7, Pcx, Pde4a, Pde4b, Pde9a, Pdk1, Pdlim3, Pecam1, Pfkfb3, Pfkp,
Pgam2, Pglyrp3, Pgm2, Phlda2, Phxr4, Phyhd1, Pik3ip1, Pitx1, Pkp2, Plac1, Plac8, Plag1, Platr25, Pld5, Plekha2, Plet1, Pln, Plod2, Plppr5, Plxna4, Pon3, Popdc1, Popdc3, Postn, Ppbp,
Ppic, Ppil6, Ppp1r17, Ppp1r3c, Ppp2r3a, Prdm6, Prelid2, Prl2c3, Prl2c5, Prl3d3, Prl4a1, Prl5a1, Prl7a1, Prl8a2, Prnp, Prss35, Psg29, Ptprm, Pycr1, Pygl, Pygm, Rad9b, Radil, Rbm48, Rbms3,
Rcn3, Renbp, Rgs4, Rgs5, Rnf19a, Rnf213, Rnf217, Ror1, Rora, Rpp25, Rprm, Rras, Rspo3, Ryr2, S100a6, Scn7a, Sema6d, Serpinb6b, Serpinb9, Serpinb9b, Serpinb9e, Serpinb9g, Sertad4, Sesn2, Sgce, Sat2,
Slc38a3, Slc44a2, Slc4a5, Slc6a15, Slc7a3, Slc8a1, Slit3, Smarca1, Smarca2, Smim48, Smoc2, Smpx, Smtnl2, Smyd1, Snai2, Sparc, Sparcl1, Speer8-ps1, Spin2c, Stag3, Stc1, Stc2, Stxbp5, Svep1, Tac2,
Tacstd2, Tagln, Tanc2, Tbx20, Tbx4, Tbx6, Me1, Tek, Tet2, Tgfb1, Tgfb2, Tgfbi, Thbs4, Tmem108, Tmem132c, Tmem45a, Tmtc1, Tnfaip3, Tnni1, Tnni3, Triobp, Trpc1, Tshz2, Twist2, Unc5c,
Upk1b, Usp11, Vcam1, Vegfa, Vgll3, Vldlr, Vwa5a, Wipi1, Wnt5a, Xist, Xpnpep2, Ypel3, Zbtb20, Zdhhc1, Zfp395, Zfp949, Zim1

Down-regulated or lower (182):
Abhd1, Acot7, Adh1, Aen, Apba2, Apom, Arg1, Arrdc4, Ascl1, Atp6v0e2, B4galnt2, Baz1a, Bpnt1, Brsk2, Bysl, Ca3, Ca7, Ccdc198, Ccnb1ip1, Ccne1, Cdx1, Chrna3, Chrna4, Chrnb4, Clic6,
Cpa1, Cpa5, Crabp2, Csf2rb, Csn3, Cxcl13, Cpn1, Cyyr1, Dach1, Dbx1, Ddit4l, Dhrs3, Dleu7, Dmrt2, Draxin, Dtx4, E330013P04Rik, Edaradd, Eef1d, Elavl3, Elavl4, Elovl2, Emx2, Fam181a, Fap,
Fgb, Fgf18, Fgfbp3, Fndc5, Foxd1, Foxp2, Fut9, Gabrg1, Gja5, Gldc, Glra1, Gm5424, Hnf1b, Hnf4a, Hoxa1, Hoxb5, Hpdl, Hsph1, Irak1bp1, Kbtbd8, Krt5, Kynu, Lgr5, Lhx1, Lmo3,
LOC102634490, Lrig1, Lrrc32, Lrrn1, Lrrtm3, Lyset, Lyve1, Fez1, Maob, Map7d2, Megf9, Meis1, Meox1, Meox2, Metrn, Mettl1, Minar2, Mir219a-2, Myb, Myf5, Myf6, Myl1, Ndn, Ndp, Ndufaf4,
Nepn, Nes, Neto2, Neurod4, Neurog2, Nhlh1, Nhp2, Nkx2-9, Nkx3-1, Nkx3-2, Nkx6-1, Nrcam, Nxf3, Olig2, Pantr1, Pax1, Pax3, Pax6, Phox2b, Pinx1, Plk3, Plppr1, Polr1e, Pou3f2, Pou3f3,
Pou3f4, Prdm13, Prdm8, Ptges, Ptprz1, Raet1d, Raet1e, Rarb, Rcc1, Rel, Rfx4, Rfx6, Ripply3, Rnf151, Rrp12, Rrs1, S100g, Scg3, Scube2, Serpinf2, Shisa3, Sim1, Skap2, Slain1, Slc16a12,
Slc26a9, Slitrk6, Snora26, Snora33, Snora34, Snord118, Snord49a, Snord52, Snrpa1, Snrpn, Spsb4, Sptbn2, Srrm4, Stk32a, Stra6, Tcf15, Tfcp2l1, Tnfsf18, Tppp3, Trap1a, Trmt61a, Tshz1, Ttc9, Ttpa, Unc5a,
Uncx, Usp44, Wfikkn1, Wnt7a, Xlr5a, Zfhx4, Zic1

Gene set: Aldh1a2 KO mouse GSE43578 sample 316
Study: GSE43578
